ERG (DataSet_01_17)
Homo sapiens, KnockTF

Method: differential expression after knockdown or knockout of a transcription factor or cofactor; direction is not given

Most changed genes, in the source's order (500):
CCL20, SELE, TNFAIP6, CXCL3, MX2, CXCL5, KRTAP1-1, MX1, VCAM1, CXCL2, CHRNA1, GPR34, TEKT2, RSAD2, CMPK2, TMEM26, FNDC8, GAPT, NUDT9P1, CLDN1, ABCD2, TEKT3, IFIT1, BMPER, LY6G6C,
DYDC1, VNN2, MIR17HG, TMCO2, VN1R1, DIPK2B, GAL3ST1, COL23A1, CCR8, LINC02909, PPP1R2C, KCNH1, USHBP1, TCHH, SPATA1, H3C1, CBY3, EXTL1, PEG3-AS1, LCA5L, LOC100128554, PLA2G2E, GPC5, MAGEA11, ANXA13,
KRT12, TEDDM1, FOS, IQUB, NRXN3, RND1, NEUROD4, USH2A, PRM1, SLC10A4, CBFA2T3, LORICRIN, PC, F3, KRT82, UST, MGC15885, C2CD4A, LIX1, ENDOU, VLDLR, CRLF1, SNRPN, DLEU7, HTR2B,
CES1P1, PLPPR4, CLDN16, LOC100129917, LOC93432, CRTAM, ZIC2, ENPP2, TAGLN, KCNQ1DN, FABP4, PCDHGB6, TMC1, GAS1, AFM, TGM7, IFI44L, PPEF1, TAC1, TRPC7, ADAMTS3, LOC100129620, KLK5, ASPA, RAB40AL,
TAS2R3, CSF3, SLC27A6, TNFRSF17, LINC01599, FCRL3, KCNAB3, LOC100294145, LOC574538, FMNL1, PLA2G1B, TCP10L3, PSG11, CD207, LOC253573, KRT31, MAS1, CCNP, RPL3L, CXorf58, SHBG, NPBWR2, PLEKHG7, KIT, ZACN,
UROC1, DIO2, SPDYA, RGL4, CD3G, TRHDE, CDH16, LALBA, XIRP1, INSC, KCNN4, MTTP, RETN, ODAM, IGSF21, GHRH, APCDD1, ZNF137P, SNORA71B, CCDC70, LCN1, PROZ, IL22RA2, CYTL1, POLN,
CFAP57, ADGRD2, FAM9A, LGALS9, CFAP97D1, CXCL17, SPINK2, IRX4, C2CD4C, PDZD9, PRSS55, RLN3, LRRC31, SYT13, RAET1E, MEST, KCNB2, IRGC, SERPINB2, C11orf16, RPTN, LINC01587, USH1C, KRT71, CD72,
RAB25, CA5A, KHDC1L, GPIHBP1, CXCL1, SLC17A8, TM4SF20, ITGB8, IL6, IFITM1, FAM178B, LINC01555, TIMP4, VASH1, CYP26B1, RFPL3S, COX8C, ONECUT3, KRTAP1-3, INS, ENPP6, CEBPD, SLITRK1, MGC27382, BTBD16,
BTBD18, POU6F2, CXCL6, AKAP19, SLC9A2, GABRB1, CFC1B, AKR1D1, TMEM71, MYO1H, NRSN1, PSD2, CLDN8, PPBP, ZNF423, CH25H, SLC25A18, NMBR, KCNC2, SRARP, TFDP3, POU4F3, JAM2, QRICH2, HSPB2,
LOC340357, TNFAIP3, SSTR5, PLA1A, GARIN5A, RTN4RL2, TUBB2B, FXYD4, TERB2, ASTN1, PYHIN1, H1-5, BHMT, SERPINE2, CEBPA, STX1B, NFKBIZ, UNC45B, OLFM3, FAM9C, ABCG5, FOXE3, TEX28, RBP7, ZIC3,
APOC1, CPVL, SIGLEC10, FGF10, PF4, PHLDB1, SYCN, CREB3L3, KYNU, MYL9, SPATA31G1, SLITRK3, ANO5, TRIML2, HAS2, OR7C1, INHBB, MAEL, LRRN1, NECAB1, ALOX15, VWC2, CNTN6, OLFML2B, PSG3,
PEG3, LOC339807, SHOC1, LPA, LILRA4, CLUL1, P2RY1, CA6, GABARAPL3, PPP1R14D, CUBN, TSPAN8, C2CD2L, TNIP3, IL17B, LGR5, ZNF613, FAM24A, GJA10, CCR7, CIB4, LENEP, RD3, KCNK9, LOC286359,
BIRC3, RBM46, KCNK5, ALX4, KCND1, C11orf87, LRRC19, LOC389332, GLOD5, SIAH3, RASD2, APOA1, SLA, TMEM158, STAG3L3, ABCG2, IL7, APOF, ZSWIM2, PTGS2, ASIP, RHBG, DSC1, KLK14, ADAMTS1,
LAG3, TFEC, GLIS1, PRSS50, GPR32, MICAL2, DPEP1, UGT2B4, FNDC1, PRKACG, RAPSN, LOC100130331, ACMSD, FAM106A, TMEM273, GDF10, DNAI3, HAP1, TBC1D29P, TMEM100, ERG, NDRG2, TSPYL6, ZSCAN12P1, CST7,
FLJ12825, LOC728613, TBR1, PGCKA1, GNGT1, TUFT1, AURKC, HHATL, P3H2, TRPC4, SMC1B, FAM47E, DOC2B, OPN1SW, ZBBX, SEMA3A, ELOVL3, NEURL3, ATP4A, IL2, PDE6H, TCF24, CYP11B2, BLK, ORM1,
FAM167B, ACTRT2, TRIM55, ICAM1, ACY1, C1orf87, ENTREP2, GLTPD2, PDILT, TAC3, LRRC55, DNAAF8, SI, SLC5A12, ANP32D, XAF1, GOLGA6L6, LOC285692, ADARB2, NMU, DGKI, OAS3, OR5H1, APLN, AMDHD1,
CSF2, TBC1D10C, SLC30A10, GAL3ST3, BHLHE41, SEMA3C, SNX32, TOP1P2, GCNT4, LOC652276, SLC5A10, KCNH5, VSIG4, SEC31B, MUC16, GPR132, P2RX7, CFAP299, KLK6, TMEM132D, FUT9, PAQR5, SEMA3D, LRRC25, C16orf89,
FYB2, CD300C, GRIK4, TAS2R40, MAL2, MTNR1B, SEL1L2, RGS4, CCDC148, LUZP2, HBQ1, CLSTN2, TAAR3P, ZSCAN23, ARHGEF33, UGT1A1, HOATZ, DPY19L2P3, HSD17B3, GPC3, CRIP1, KIAA1671, DPY19L1P1, ZNF154, OR7A5,
FLT3, TREM2, TRAT1, SMCR5, PDC, TSGA10IP, IGSF22, CRY2, C1QB, FITM1, RBPJL, CACNA1H, CYP2S1, OMD, DPEP3, GPR78, C1orf105, MPZ, MGC16025, LYZL1, ANKRD2, DSCR8, ZNF22-AS1, HCG4, C22orf31,
IDO2, MYO15A, MXD3, NOL4, CC2D2B, SIGLEC9, DIRAS3, GML, TAS2R4, TMPRSS11B, OAS1, MOGAT1, ARMH4, FILIP1, DMP1, CD1C, BARX2, CACNA2D3, SNORA17B, ENHO, SLC39A12, H2BC11, DYNLRB2, POU5F1B, CSGALNACT1
